Organism: Homo sapiens
Source: Harmonizome dataset LINCS L1000 CMAP Signatures of Differentially Expressed Genes for Small Molecules
Set type: small molecule perturbation
Association: gene-small molecule associations by differential expression of gene following small molecule perturbation
Measurement: gene expression by L1000 assay

Increased expression (133):
1060P11.3, ALDH5A1, ALDOB, ALOX5, ALOX5AP, AQP1, AQP3, AQP9, ARG1, ARG2, ASPN, ASS1, ATF3, AZGP1, BBOX1, C14orf132, CA4, CALML3, CD24, CD55, CDC50B, CDH1, CEACAM1, CHGB, CHI3L1,
CLDN8, CLIC3, COXFA4L2, CPA3, CPE, CRABP2, CTNND1, CYP2J2, CYP3A5, CYP4B1, CYTIP, DAXX, DCN, DENND1B, DIPK1A, DNAJB9, DST, ENTPD1, EZR, FBLN1, FCGBP, FDFT1, FGFR2, FGG, FLT1,
FRZB, FXYD6, FZD1, GREM1, GSDMB, GSTA1, H1-2, H2AC6, H2BC21, H2BC5, H3C10, HSD17B6, HSPA2, HSPA4, ID4, IL17RB, INHBB, INSIG1, INSM1, IRF9, ISG15, ISYNA1, ITGAM, ITM2C, IVNS1ABP,
JCHAIN, KDR, KRT19, KRT23, LGALS4, LPCAT1, MATN2, MBOAT7, MLPH, MMP9, MSMB, MSMO1, MT1X, MTSS1, NCF2, OLFM4, PAPSS2, PCK1, PCK2, PDZK1IP1, PLA2G4A, PLIN2, PLPP3, RAB21, RAI14,
RGCC, RGS16, RNASE1, RTN1, S100A8, S100A9, S100P, SCGB1D2, SCGB2A1, SCGB2A2, SCNN1A, SCPEP1, SEC14L1, SERPINA1, SEZ6L2, SLC2A3, SLC5A3, SPON2, SRGN, SST, SUPV3L1, SYNGR1, TACSTD2, TBXA2R, TFAP2A,
THY1, TMEM158, TMSB15A, TNNT1, VEGFA, WFDC1, XIST, ZNF395

Decreased expression (56):
CHL1 RPS26 HOXB7 PAK1 TSPAN8 SELENOW NCBP2 ACACB NPY PITRM1 EIF5A NRN1 CCL18 SACS TYRP1 NR2F2 IARS2 LTBP3 AKR1C3 CENPF UBE2S RARRES1 TIMM13 TNFAIP3 BST2
GNAI1 KIF14 HOXC6 PLAC8 RDX RBM3 AXL NGRN PCDH9 SELL ELK3 ABCC4 BMI1 YWHAB TNC CCNF CTSZ SMAD1 MED1 LSM6 SRSF7 AGR2 DAPK1 FAM171A1 PNMA1
H1-0 NAV3 TGFBR2 NFIB SATB2 ARL6IP5

Gene set: BRD-A19195498_TRIMIPRAMINE MALEATE_HCC515_24.0_h_10.0_um
